Gene list: Phenprobamate
Species: Homo sapiens
Database: Enrichr library LINCS L1000 Chem Pert Consensus Sigs
Set type: genes differentially expressed after treatment with a drug or compound
Resource: https://maayanlab.cloud/sigcom-lincs/#/Download

Up-regulated or higher (246):
ACSL1, ADGRE5, AHNAK, AHNAK2, ALDH1A1, ALDH3A1, ALDH8A1, ANKRD10, ANO1, ANXA3, AOPEP, AQP3, ARHGDIB, ARL6IP5, ASPH, ASPN, ATP10D, ATP6V1D, BAD, BAG1, BASP1, BBS1, BCAT2, BCL6, BEX4,
C5AR1, CADM1, CADPS2, CAND1, CCDC86, CCL5, CCN1, CD14, CD302, CD33, CD93, CDK2AP1, CDR2L, CENPU, CHSY1, CLEC2B, CLEC7A, COBL, COL10A1, COL11A1, COL15A1, COL5A2, CPVL, CRK, CRNN,
CSAD, CTBP2, CTPS1, CTSC, CTSH, CUX1, CXADR, CXCL10, CXCL9, DCAF10, DDX21, DHTKD1, DIO2, DLST, DST, EGFL6, EIF1AY, ELF3, ELP1, EMC6, EMX2, ENPEP, EPB41L3, EPCAM, EPS8,
ERMP1, ESR1, ESRP2, FAP, FASTKD5, FBXL5, FCER1A, FCN1, FGL2, FHL1, FOLR1, FOXA1, FRMD4B, GABARAPL1, GALNT14, GALNT7, GANAB, GCLC, GREM1, GRHPR, GSPT1, GTF3C1, GZMK, HIRA, HLA-B,
HLA-DPA1, HOPX, HSPB8, IFRD2, IGF1, IL1RN, INHBA, ISOC2, KCNJ15, KIAA0753, KLF6, KLHL23, KRT13, KRT18, KRT7, LAP3, LGALS2, LMNB1, LRP2, LRP5, LTBR, LYZ, MAF, MAFB, MAN2A1,
MAP7, MBD2, MFAP5, MGP, MGST2, MPDZ, MRPS7, MS4A6A, MTMR11, MX2, MXRA5, MYH10, MYOF, NACC2, NARS2, NCBP3, NDUFAF3, NKX3-1, NOP16, NOTCH2, NOX4, NR2F2, NREP, NRIP1, OAS3,
OGDH, P4HTM, PAK1, PAM, PCGF2, PCP4, PCSK5, PDHB, PDHX, PDLIM3, PDZK1, PEA15, PFDN6, PFKP, PHLDA2, PIM1, PITX1, PLN, PLS1, PLXNC1, PMM2, POSTN, PPP1R9A, PRKCD, PRPF4,
PTGER3, PTGIS, PTPRD, QPCT, RAD23B, RBM15B, RBPJ, RBPMS, RETREG1, REXO2, RFX5, RHCG, RPP14, RPS4Y1, RRP12, RRS1, S100A11, SCEL, SERPINB1, SERPINB2, SERPINB6, SFRP4, SFTPA2, SFTPB, SGK1,
SIGMAR1, SIK1, SLC12A8, SLC17A3, SLC19A2, SLC47A1, SPARC, SPATS2L, SPINT2, SPOCK1, SPON1, SPON2, SPRR1B, SPRR3, STATH, STEAP1, STK38L, SULF1, SYNGR2, TACSTD2, TBC1D9B, TBL2, TCN1, TFEC, TFF1,
TIMP3, TJP2, TM9SF3, TMEM223, TMEM243, TMPRSS11E, TMPRSS3, TNFRSF21, TNFSF4, TRIM22, TRIP13, TRPM3, TSPAN4, TSPAN6, TUBB6, TXN, VCAN, WT1, ZDHHC11, ZNF185, ZW10

Down-regulated or lower (245):
ITM2C COCH USP11 RBP1 EEF1D GPA33 PKIA ASNS CXCL6 RNF187 CA2 NEFH EPHB2 ID1 LEFTY1 FASN SNAI2 CNOT4 VIPR1 ADH5 MEP1A ORM1 TECR LTF ZIC1
STEAP1B PROM1 PUF60 SRC UBR7 CXCL1 CDSN RGS4 PCOLCE TMEM106B MAGEA3 RGS20 CUTA DEFA4 CCL20 VPS28 TFRC SERPINA5 PBX3 TRIB2 HTRA1 NNMT PTPRZ1 TMEM97 BAALC
SF3A2 PLCXD1 HAMP PARK7 PPDPF DHCR24 MT1HL1 CDKN1A LIF SORBS3 RUBCNL CDC25B CEMIP TMEM176A MINK1 MT1G ITFG1 SLC38A2 HSPA8 ANXA4 SPRED2 PMEL CHI3L2 ATP1A2 DLX2
WASF3 DGAT1 BIRC3 NES SRPK2 OLFM4 AKR7A3 GSPT2 ANKMY2 LAPTM4B FEZ1 RPS27L SST CRYBG1 PDGFRA ARHGAP15 DNAJB9 TCFL5 ZFP36L2 DNAJA3 PDIA6 PITX2 QSOX1 ZBED5 PUDP
AOC1 IER5 SYBU RBM34 FGA GSTM3 FGG FOXD1 NPY ALOX15B NPTX2 NLRP2 ANPEP LEF1 ITGB1BP1 IL13RA2 PRSS3 SMYD3 DLK1 S100B TTC39A SCD ATP10B PLPPR4 UBE2J1
FABP1 S100A9 CDK11A DHRS2 TUBB2B GPAA1 TMEM164 SPRY4 GPM6B IGFBP1 MMD MAGEA6 PDLIM1 MIOS RBP4 KRT20 FST SPRY2 GAP43 LRRN3 PTX3 LSM5 ASAP2 NT5E MCAM
KCNAB1 ZNF586 RCAN1 DCXR MT1M TOB1 CHI3L1 FABP7 MT1H MUC2 TRAF3IP2 ZG16 PRPF6 RPF1 C7 SERHL2 CXCL14 SCN3A ATP2A3 MT1F SLC5A6 COXFA4 HP DLGAP4 PSMD2
SERPINA3 FKBP9 RHOBTB3 MXI1 TGFBI NSG2 MSMO1 TAC1 GPM6A NETO2 SDCBP CD19 SLC4A4 ZNF423 ACSL3 POLR2H MT1E COL6A1 ID3 SH3BGRL3 ITPR3 FCGBP IKZF1 MMP9 SLC35D1
EIF2AK1 TES SPINK4 ALDH2 HSD17B2 NOSIP FKBP1B TXNDC9 PI3 GALNT10 EREG P3H2 FLG PKP1 SNRNP200 CHAC1 SPINK1 FLOT2 RPA3 NDP STMN2 LBP CA4 ADD3 PLP1
RHOC CHP2 COLEC11 CCNI EFEMP1 PENK SYNPO IFITM2 CALR PFN2 ALB C2CD5 LPAR1 CLU SLC26A3 SLC38A1 APOB RPN2 AP2M1 NFATC3
